# titanium dioxide mus musculus gpl1261 pregnant gds2878 chdir

Organism: Mus musculus
Source: Enrichr library Drug Perturbations from GEO 2014
Set type: genes differentially expressed after treatment with a drug or compound
Resource: http://www.ncbi.nlm.nih.gov/geo/

Up-regulated or higher (71):
- Fmo2 (flavin containing monooxygenase 2)
- Sf1 (splicing factor 1)
- Lpcat1 (lysophosphatidylcholine acyltransferase 1)
- Ptprb (protein tyrosine phosphatase receptor type B)
- Selenbp1 (selenium binding protein 1)
- Lce1f (late cornified envelope 1F)
- LOC100503721
- Sprr2a2 (small proline-rich protein 2A2)
- Morf4l2 (mortality factor 4 like 2)
- Rsrp1 (arginine/serine rich protein 1)
- Morf4l1 (mortality factor 4 like 1)
- Rpl41 (ribosomal protein L41)
- Mylk (myosin, light polypeptide kinase)
- Ywhaq (tyrosine 3-monooxygenase/tryptophan 5-monooxygenase activation protein theta)
- Nppa (natriuretic peptide type A)
- Tnnc2 (troponin C2, fast)
- Krt13 (keratin 13)
- Fmo1 (flavin containing monooxygenase 1)
- Fth1 (ferritin heavy polypeptide 1)
- Cbr2 (carbonyl reductase 2)
- Atp2a2 (ATPase, Ca++ transporting, cardiac muscle, slow twitch 2)
- LOC544903
- Xist (inactive X specific transcripts)
- Krtdap (keratinocyte differentiation associated protein)
- Lyz1 (lysozyme 1)
- Acta1 (actin alpha 1, skeletal muscle)
- Tns1 (tensin 1)
- Fbxw11 (F-box and WD-40 domain protein 11)
- Scd2 (stearoyl-Coenzyme A desaturase 2)
- Mapre1 (microtubule-associated protein, RP/EB family, member 1)
- Gm4076 (predicted gene 4076)
- Cd93 (CD93 antigen)
- Nherf2 (NHERF family PDZ scaffold protein 2)
- Tead1 (TEA domain family member 1)
- Oaz1 (ornithine decarboxylase antizyme 1)
- Lce3a (late cornified envelope 3A)
- Ptprc (protein tyrosine phosphatase receptor type C)
- Rpl12 (ribosomal protein L12)
- Sbsn (suprabasin)
- Rps17 (ribosomal protein S17)
- Lamp2 (lysosomal-associated membrane protein 2)
- Epas1 (endothelial PAS domain protein 1)
- Myl7 (myosin, light polypeptide 7, regulatory)
- Rpl17-ps9 (ribosomal protein L17, pseudogene 9)
- Crct1 (cysteine-rich C-terminal 1)
- Rac1 (Rac family small GTPase 1)
- Cat (catalase)
- Lbh (limb-bud and heart)
- BC094435 (cDNA sequence BC094435)
- Krt4 (keratin 4)
- Eif3f (eukaryotic translation initiation factor 3, subunit F)
- Eng (endoglin)
- Scgb3a2 (secretoglobin, family 3A, member 2)
- Myl4 (myosin, light polypeptide 4)
- Npc2 (NPC intracellular cholesterol transporter 2)
- Chil3 (chitinase-like 3)
- Ada (adenosine deaminase)
- Lce3f (late cornified envelope 3F)
- Tsc22d1 (TSC22 domain family, member 1)
- Erdr1x (erythroid differentiation regulator 1 x)
- Tcf21 (transcription factor 21)
- Asprv1 (aspartic peptidase, retroviral-like 1)
- Eif4g1 (eukaryotic translation initiation factor 4, gamma 1)
- Atp5mc3 (ATP synthase membrane subunit c locus 3)
- Arhgap21 (Rho GTPase activating protein 21)
- Lce1i (late cornified envelope 1I)
- Loricrin (loricrin cornified envelope precursor protein)
- Sftpb (surfactant associated protein B)
- Aplnr (apelin receptor)
- Neat1 (nuclear paraspeckle assembly transcript 1 (non-protein coding))
- Ctnna1 (catenin alpha 1)

Down-regulated or lower (73):
A130040M12Rik, Actb, Ager, Akr1a1, Anxa5, Bpifa1, C3, Ca3, Calm1, Cavin2, Cbx3, Ccl6, Ccn1, Cebpd, Ces1d, Cfd, Chi3l1, Clic5, Cox5a, Csrp1, Ctla2a, Dbi, Ddr1, E430024C06RIK, Eif4h,
Fabp4, Ftl1, Gdi2, Glul, Gm16409, Golph3, Gsn, H2-D1, H2-L, Hmgn2-ps1, Hspa8, Igfbp2, Igkv6-23, Ino80, Mal2, Mgp, Psap, Ogn, Prss23, Qki, Rad21, Reg3g, Retnla, Rgcc, Rpl36a,
Rpl37rt, Rps10, Rps13-ps5, Rps20, Rps24, Rps29, Rps7, Saa3, Scgb3a1, Sparc, Sptbn1, Timp2, Tkt, Tmem100, Tmsb10, Tomm20, Trf, Txnip, Ubb-ps, Ubc, Ube2d2a, Ucp2, Vim

Study: GDS2878
